Gene set: CPC007 HA1E 24H-ncgc00012272-02-10.0
Species: Homo sapiens
Database: Enrichr library LINCS L1000 Chem Pert
Set type: genes differentially expressed after treatment with a drug or compound
Resource: https://clue.io/

Up-regulated or higher (81):
NPEPL1, FOXP3, PSMD4, HLF, CIB2, CLCNKB, FMO2, SSBP2, EHMT1, DHRS7, CLCN3, PPIA, DOCK9, OGG1, CETN2, CDKL3, CEP135, SIKE1, APOOL, REX1BD, GYG1, ITGB3BP, NPHP4, PTPRJ, NALF2,
BEX4, CASP1, SOX11, BCL2A1, XBP1, CPA2, HLTF, CENPE, CMAS, EDA2R, DMP1, KCTD5, TAF4, ACAT2, PLXNA1, HNRNPUL2, AGPAT4, CDKN1B, COX7C, CAV1, CEP72, KLF3-AS1, REEP4, TSKU, ALDH18A1,
PPP2R5D, RGS2, ATXN10, PPFIBP2, BTN2A2, GAP43, CEP83, PPP1CC, GRIN1, FRZB, CCND1, ARHGEF6, LRPAP1, INTS3, EIF3M, SSTR3, RPL18, AP3D1, PSME4, ITGAV, ADRB3, DCAF8, FNDC4, ANGPT2, XPNPEP2,
CALCB, AKR1C3, NTRK2, PKLR, ANK1, NR3C1

Down-regulated or lower (58):
AMDHD2, ATG3, ATP8B4, ATRAID, ATRX, BAHCC1, BCAR3, BCAT2, BNC2, C1QA, C1QB, CACNB1, CAT, CDK12, CLOCK, COMMD8, CPNE6, CTBP2, DBP, DOCK5, DTNA, ETS2, FAM120A, FAM184A, FOXN3,
FZR1, GABRR2, GOLGB1, H2BC4, H4C4, HSPG2, HTR3A, IGHM, ITGBL1, KAT8, KCNK15, KNG1, LAX1, NFKBIE, ODR4, P2RY13, P4HA2, PLEKHH3, RABEPK, RAD50, SLC37A4, TFEB, TMEM106C, UTP25, WASHC3,
ZSCAN18, ZSCAN2, ZSCAN5A, ZSWIM1, ZWILCH, ZWINT, ZXDB, ZXDC
